# Cortex RNA M7 Module (Black) PMID26900923

Organism: Homo sapiens
Source: Enrichr library HDSigDB Human 2021
Set type: gene signatures collected for Huntington's disease research
Resource: https://www.hdinhd.org/

Genes (120):
- ABCA8 (ATP binding cassette subfamily A member 8)
- ACY3 (aminoacylase 3)
- AIF1L (allograft inflammatory factor 1 like)
- AIM2 (absent in melanoma 2)
- ANKUB1 (ankyrin repeat and ubiquitin domain containing 1)
- ANLN (anillin, actin binding protein)
- ANXA5 (annexin A5)
- APOD (apolipoprotein D)
- ARHGEF10 (Rho guanine nucleotide exchange factor 10)
- ATG9A (autophagy related 9A)
- ATG9B (autophagy related 9B)
- ATP10B (ATPase phospholipid transporting 10B (putative))
- BCAS1 (brain enriched myelin associated protein 1)
- CARHSP1 (calcium regulated heat stable protein 1)
- CARNS1 (carnosine synthase 1)
- CD82 (CD82 molecule)
- CD9 (CD9 molecule)
- CEROX1 (cytoplasmic endogenous regulator of oxidative phosphorylation 1)
- CHDH (choline dehydrogenase)
- CLDN14 (claudin 14)
- CLIC4 (CLIC family member 4)
- CNP (2',3'-cyclic nucleotide 3' phosphodiesterase)
- CRPPA (CDP-L-ribitol pyrophosphorylase A)
- CYP27A1 (cytochrome P450 family 27 subfamily A member 1)
- CYP2J2 (cytochrome P450 family 2 subfamily J member 2)
- DCDC2 (doublecortin domain containing 2)
- DGKA (diacylglycerol kinase alpha)
- EFNB3 (ephrin B3)
- EMILIN2 (elastin microfibril interfacer 2)
- ENPP6 (ectonucleotide pyrophosphatase/phosphodiesterase 6)
- ERMN (ermin)
- EVI2A (ecotropic viral integration site 2A)
- FAM234A (family with sequence similarity 234 member A)
- FANCC (FA complementation group C)
- FGD3 (FYVE, RhoGEF and PH domain containing 3)
- GALNT6 (polypeptide N-acetylgalactosaminyltransferase 6)
- GJB1 (gap junction protein beta 1)
- GJC2 (gap junction protein gamma 2)
- GLTP (glycolipid transfer protein)
- GNG11 (G protein subunit gamma 11)
- GPR37 (G protein-coupled receptor 37)
- GSN (gelsolin)
- HACL2 (2-hydroxyacyl-CoA lyase 2)
- HHIP (hedgehog interacting protein)
- IL12RB1 (interleukin 12 receptor subunit beta 1)
- IL17RB (interleukin 17 receptor B)
- ITGB4 (integrin subunit beta 4)
- KAT2B (lysine acetyltransferase 2B)
- KIF13A (kinesin family member 13A)
- KIZ (kizuna centrosomal protein)
- KLHL5 (kelch like family member 5)
- LAMA2 (laminin subunit alpha 2)
- LETM2 (leucine zipper and EF-hand containing transmembrane protein 2)
- LPAR1 (lysophosphatidic acid receptor 1)
- MAG (myelin associated glycoprotein)
- MARCHF8 (membrane associated ring-CH-type finger 8)
- MBOAT1 (membrane bound glycerophospholipid O-acyltransferase 1)
- MINDY1 (MINDY lysine 48 deubiquitinase 1)
- MOG (myelin oligodendrocyte glycoprotein)
- MYO1D (myosin ID)
- NEAT1 (nuclear paraspeckle assembly transcript 1)
- NIPAL4 (NIPA like domain containing 4)
- NKAIN1 (sodium/potassium transporting ATPase interacting 1)
- NPC1 (NPC intracellular cholesterol transporter 1)
- OLFML1 (olfactomedin like 1)
- OPALIN (oligodendrocytic myelin paranodal and inner loop protein)
- OTUD7B (OTU deubiquitinase 7B)
- OXSR1 (oxidative stress responsive kinase 1)
- PARP4 (poly(ADP-ribose) polymerase family member 4)
- PCSK6 (proprotein convertase subtilisin/kexin type 6)
- PLAAT3 (phospholipase A and acyltransferase 3)
- PLEKHB1 (pleckstrin homology domain containing B1)
- PLEKHG1 (pleckstrin homology and RhoGEF domain containing G1)
- PLEKHH1 (pleckstrin homology, MyTH4 and FERM domain containing H1)
- PLLP (plasmolipin)
- PLPP2 (phospholipid phosphatase 2)
- PLXNB3 (plexin B3)
- POLR2A (RNA polymerase II subunit A)
- PPP2R3A (protein phosphatase 2 regulatory subunit B''alpha)
- PRKCQ (protein kinase C theta)
- PRR5L (proline rich 5 like)
- PRRG1 (proline rich and Gla domain 1)
- PSAT1 (phosphoserine aminotransferase 1)
- PTPDC1 (protein tyrosine phosphatase domain containing 1)
- RCBTB1 (RCC1 and BTB domain containing protein 1)
- RFFL (ring finger and FYVE like domain containing E3 ubiquitin protein ligase)
- RNF122 (ring finger protein 122)
- S100B (S100 calcium binding protein B)
- S1PR5 (sphingosine-1-phosphate receptor 5)
- SEMA6A (semaphorin 6A)
- SEPTIN4 (septin 4)
- SERPINA3 (serpin family A member 3)
- SFMBT2 (Scm like with four mbt domains 2)
- SFRP1 (secreted frizzled related protein 1)
- SGK2 (serum/glucocorticoid regulated kinase 2)
- SGSH (N-sulfoglucosamine sulfohydrolase)
- SH3TC2 (SH3 domain and tetratricopeptide repeats 2)
- SHTN1 (shootin 1)
- SLC44A1 (solute carrier family 44 member 1)
- SLC45A3 (solute carrier family 45 member 3)
- SOX2-OT (SOX2 overlapping transcript)
- SPART (spartin)
- SSPOP (SCO-spondin, pseudogene)
- TF (transferrin)
- TJP2 (tight junction protein 2)
- TMC3 (transmembrane channel like 3)
- TMCC3 (transmembrane and coiled-coil domain family 3)
- TMEM200C (transmembrane protein 200C)
- TMEM278 (transmembrane protein 278)
- TMEM98 (transmembrane protein 98)
- TMPRSS5 (transmembrane serine protease 5)
- TNFRSF13C (TNF receptor superfamily member 13C)
- TRIM36 (tripartite motif containing 36)
- TSPAN15 (tetraspanin 15)
- TTYH2 (tweety family member 2)
- VPS35L (VPS35 endosomal protein sorting factor like)
- WIPF1 (WAS/WASL interacting protein family member 1)
- WNT3 (Wnt family member 3)
- XAF1 (XIAP associated factor 1)
- ZNF488 (zinc finger protein 488)

Study: PMID:26900923
